gemcitabine homo sapiens gpl96 gse6914 chdir
Homo sapiens, Enrichr library Drug Perturbations from GEO 2014

Study: GSE6914
Set type: genes differentially expressed after treatment with a drug or compound
Resource: http://www.ncbi.nlm.nih.gov/geo/

Up-regulated or higher (1886):
AAK1, AAMP, AAR2, AATF, ABCA11P, ABCC10, ABCC2, ABCC3, ABCE1, ABHD10, ABHD14A, ABITRAM, ABL1, ABLIM1, ACACA, ACAD8, ACADM, ACADVL, ACAT1, ACKR2, ACOT7, ACOX3, ACP1, ACP2, ACSL3,
ACSL5, ACTB, ACTR2, ACVR1B, ADAM10, ADAM19, ADAP1, ADAR, ADH5, ADIRF, ADK, ADM, ADO, ADPGK, ADRA2C, ADRM1, ADSL, AFG3L2, AFTPH, AGA, AGAP4, AGFG1, AGK, AGRN, AIMP1,
AIMP2, AIRE, AK2, AKAP1, AKAP8, AKAP8L, AKR1A1, ALAS1, ALDH18A1, ALDH3A2, ALDOA, ALDOB, ALDOC, ALG5, ALG8, AMFR, ANAPC1, ANAPC13, ANAPC5, ANGEL1, ANKMY2, ANKRA2, ANKRD17, ANP32A, ANP32B,
ANP32E, ANXA1, ANXA2P3, ANXA7, AP1AR, AP1M2, AP2A2, AP2B1, AP2M1, AP2S1, AP3B1, APEX1, APH1A, APOBEC2, APOE, APOO, APP, APTX, AREG, AREL1, ARF1, ARFGAP1, ARFGAP2, ARFIP2, ARGLU1,
ARHGAP1, ARHGAP19, ARHGAP32, ARHGAP35, ARHGDIA, ARID5B, ARIH1, ARIH2, ARL2BP, ARL4A, ARL5A, ARMC6, ARMCX5, ARMCX6, ARPP19, ARR3, ARRB1, ASAH1, ASB13, ASH2L, ASMTL, ASPH, ASS1, ASXL2, ATF6,
ATG14, ATG2A, ATG4B, ATIC, ATMIN, ATOSB, ATP13A2, ATP13A3, ATP2B4, ATP2C1, ATP5F1C, ATP5F1D, ATP5MC1, ATP5MC3, ATP5MG, ATP5MJ, ATP5PB, ATP5PF, ATP5PO, ATP6AP2, ATP6V0D1, ATP6V1A, ATP6V1E1, ATP6V1F, ATRAID,
ATRIP, ATRN, ATXN10, ATXN7L3B, AUP1, AURKAIP1, AURKB, AVPI1, AXIN1, B2M, B4GALT7, B9D1, BABAM1, BABAM2, BAD, BAG1, BAMBI, BANP, BAX, BBC3, BBLN, BBS10, BCAM, BCL2L13, BCL7C,
BDH2, BECN1, BET1, BHLHE40, BHLHE41, BIRC2, BLM, BLTP2, BLVRA, BLVRB, BMP4, BOLA2B, BOP1, BRAP, BRF2, BSCL2, BTBD1, BTF3, BTG1, BTG2, BUB1, BUB3, BUD23, BZW1, BZW2,
C11orf68, C14orf132, C1orf35, C1RL, C4orf46, C6ORF50, C8orf33, CACNG4, CAD, CALD1, CALM1, CALML4, CALN1, CAMK2G, CAMLG, CAMTA2, CAPN2, CAPRIN1, CARS1, CASP3, CASP9, CAST, CAV2, CAVIN3, CCDC47,
CCDC51, CCDC6, CCDC92, CCNB1, CCNB1IP1, CCNB2, CCNG1, CCNH, CCNL1, CCT2, CCT3, CCT6B, CCT7, CCZ1B, CD24, CD320, CD46, CD63, CD81, CDC20, CDC37, CDC40, CDC42, CDC42SE1, CDC50A,
CDC7, CDCA3, CDCA4, CDCA8, CDK1, CDK2, CDK4, CDK5RAP1, CDK5RAP2, CDK5RAP3, CDK9, CDKN1C, CDKN2A, CDKN3, CDT1, CELF1, CELSR2, CENPF, CENPN, CENPU, CEP170B, CFAP69, CFL1, CGGBP1, CHAF1B,
CHCHD2, CHCHD3, CHCHD7, CHD1, CHD4, CHD8, CHD9, CHEK1, CHEK2, CHI3L2, CHKA, CHKB, CHMP2A, CHMP2B, CHMP3, CHPF2, CHPT1, CIAPIN1, CIRBP, CIZ1, CKLF, CLDND1, CLEC1A, CLN5, CLNS1A,
CLPP, CLTA, CLTB, CLTC, CLUH, CMPK1, CNBP, CNIH1, CNOT1, CNOT8, CNP, CNPY2, COA1, COMT, COPS2, COPS7A, COPS8, COQ10B, COQ3, COQ6, COQ7, COQ8A, COX11, COX15, COX16,
COX4I1, COX5B, COX6B1, COX6C, COX7A2L, COX7B, COX7BP1, COX7C, COX7CP1, COX8A, CPNE1, CPNE3, CPOX, CPSF4, CPSF6, CPSF7, CRADD, CRAT, CREBZF, CRK, CRTC3, CRY1, CRYBG1, CRYBG3, CRYZ,
CSNK1A1, CSNK2B, CSRP1, CSRP2, CST3, CST8, CSTF3, CTIF, CTNNA1, CTNNAL1, CTNND1, CTSZ, CTTN, CUEDC2, CUL5, CUTA, CUTC, CUX1, CXADR, CXXC1, CYB561, CYB5R2, CYB5R4, CYC1, CYP4A11,
CYP4F12, CYRIB, DAB2, DAG1, DAP3, DAPP1, DARS1, DAZAP2, DBP, DCAF7, DCN, DCPS, DCTD, DCTN3, DCTN6, DCUN1D2, DCXR, DDB1, DDB2, DDHD2, DDR1, DDX1, DDX10, DDX11, DDX18,
DDX19B, DDX21, DDX24, DDX27, DDX31, DDX39B, DDX46, DDX49, DDX5, DDX56, DECR1, DEF8, DENND10, DENND1A, DENR, DERL1, DGKA, DGUOK, DHCR7, DHRS7, DHX15, DHX30, DHX32, DHX35, DIAPH1,
DIAPH2, DIDO1, DIMT1, DIP2A, DIP2C, DISP2, DLEU1, DLG3, DLGAP1, DMAC2L, DMTN, DNAAF5, DNAJA2, DNAJC2, DNAJC25-GNG10, DNAJC8, DNAJC9, DNMT3B, DNPEP, DNPH1, DPF2, DPH5, DPM1, DPP8, DPY30,
DRG1, DSC2, DSC3, DSG2, DSP, DSTN, DTX2P1-UPK3BP1-PMS2P11, DTX3L, DUSP11, DUSP12, DYNC1H1, DYRK4, E2F3, E2F4, E2F5, E4F1, EAPP, EBAG9, EBNA1BP2, ECI1, ECPAS, EED, EEF1A1, EEF1A1P9, EEF1AKMT3,
EEF1B2, EEF1E1, EEF1G, EEF2, EFCAB14, EFR3A, EGR1, EI24, EID1, EIF1, EIF1B, EIF2B1, EIF2B4, EIF2S1, EIF3A, EIF3B, EIF3C, EIF3CL, EIF3D, EIF3E, EIF3F, EIF3H, EIF3K, EIF3L, EIF3M,
EIF4A1, EIF4A3, EIF4B, EIF4EBP2P1, EIF4H, EIF5, EIF5A, EIF5B, EIF6, EIPR1, ELF1, ELOA, ELOB, ELOVL1, EMC2, EMC7, EMC8, EMG1, ENO1, ENOSF1, ENTR1, EPAS1, EPOR, EPS8, ERGIC3,
ERH, ERI2, ERP44, ERVMER34-1, ESD, ETF1, ETFB, EXD2, EXOC1, EXOSC2, EXOSC4, EXOSC7, EXPH5, FABP5, FADS3, FAF1, FAM107A, FAM114A1, FAM117A, FAM149A, FAM162A, FAM222B, FAM32A, FASN, FASTK,
FASTKD3, FAT1, FAU, FAXDC2, FBL, FBXO21, FBXO28, FBXW12, FDPS, FDX1, FDXR, FEN1, FERMT1, FGF9, FH, FHL2, FKBP11, FKBP9, FKSG49, FLI1, FLOT2, FN1, FNBP4, FNDC3A, FOXJ2,
FOXJ3, FRAG1, FTH1, FTH1P5, FTSJ1, FUBP1, FUBP3, FUCA1, FUS, FUT1, FXR1, FXYD3, G6PC3, GAA, GABARAP, GABARAPL3, GAD1, GADD45A, GALNT1, GALNT11, GALNT2, GALNT3, GAPDH, GART, GATA2,
GATD3, GCLC, GCSH, GDE1, GDI2, GEMIN4, GET1, GET3, GGA1, GGA2, GGCT, GGPS1, GHITM, GIGYF2, GJA1, GJD2, GK, GLMN, GLO1, GLRX3, GLRX5, GLUD1, GLUL, GM266, GM2A,
GMFB, GNAI1, GNAI3, GNAQ, GNG5, GNL2, GNPDA1, GOLGA5, GOLGA6L9, GOLGA8A, GOLGA8H, GORASP2, GP1BA, GPATCH11, GPATCH3, GPHRB, GPR153, GPR161, GPS2, GRHPR, GRN, GRSF1, GSDMD, GSK3A, GSS,
GSTM4, GSTO1, GTF2H3, GTF2H4, GTF3A, GTF3C2, GTPBP1, GUF1, GUSB, GYG1, H2AC25, H2AZ2, H3-3B, H3P6, HAB1, HACL2, HADHA, HARS1, HARS2, HAUS2, HBB, HBG2, HCCS, HCG2P7, HCG_1644884,
HCG_39912, HDAC3, HDDC2, HDHD5, HEATR1, HEBP1, HEXA, HEXB, HIC2, HIGD1A, HILPDA, HINFP, HINT1, HIRA, HK2, HLA-A, HLA-B, HLA-C, HLA-DRB1, HLA-DRB5, HLA-E, HLA-G, HMCES, HMGB1, HMGB2,
HMGCR, HMGN1, HMGN2, HMGN4, HNRNPA0, HNRNPA1, HNRNPA1P10, HNRNPA1P27, HNRNPA3, HNRNPAB, HNRNPD, HNRNPDL, HNRNPH1, HNRNPK, HNRNPM, HPS1, HRAS, HS2ST1, HSD17B10, HSDL2, HSP90AB1, HSPA13, HSPA4, HSPA8, HSPE1,
HSPH1, HTT, HUWE1, IARS2, ICMT, ICOSLG, ID1, ID3, IDH3A, IDH3B, IER3, IER3IP1, IFI6, IFIT1, IFITM1, IFNAR2, IFRD2, IFT25, IFT52, IFT57, IGBP1, IGSF1, IGSF3, IK, IL18RAP,
IL20RB, IL4R, ILF2, ILF3, ILK, IMP4, IMPDH2, INPP5A, INTS12, IP6K2, IPO9, IQCB1, IQCK, IRF1, IRF3, IRS1, ISCA1, ISCU, ISG15, ITGAE, ITGB3BP, ITM2B, ITPA, ITPR3, JAG1,
JOSD1, JPT1, KARS1, KAT2A, KATNB1, KBTBD4, KCNB2, KCNQ1, KCNQ2, KCNS1, KDM1A, KDM3B, KEL, KHDC4, KHDRBS1, KIAA0492, KIAA0508, KIF20B, KIF2C, KIFC1, KITLG, KIZ, KLC1, KLF4, KLHDC2,
KLHDC4, KLHL9, KLK8, KPNA1, KPNA2, KPNB1, KRR1, KRT10, KRT18, KRT8, KYAT3, LACTB2, LAMP1, LAMTOR5, LAP3, LAPTM4B, LARS1, LCP1, LDB1, LDHA, LDHB, LEF1, LETMD1, LGALS3, LGR4,
LIMK2, LIMS1, LIPA, LMBRD1, LMNA, LOC100287076, LOC100506469, LOC130074, LOC151579, LOC388344, LOC391132, LOC402057, LOC728340, LOC728855, LOC729599, LOC729998, LOC730004, LOC730092, LOC730107, LOXL1, LPXN, LRBA, LRPPRC, LRRC3B, LRRC8B,
LSM14A, LSM7, LSM8, LTA4H, LUC7L3, LUZP2, LYPLA1, LYRM1, LYRM4, LYZL6, LZTS3, M6PR, MACROH2A1, MAGEB2, MAGED1, MAGED2, MAGEF1, MAGOH, MAML1, MAN1A1, MAN1A2, MAOA, MAP2K3, MAP2K5, MAP3K4,
MAP3K7, MAPK1IP1L, MAPK9, MAPKAPK3, MAPKAPK5-AS1, MARCHF6, MARCKS, MARCKSL1, MAT2B, MATR3, MCCC1, MCCC2, MCM5, MCM7, MCUB, MDH1, MDH2, MDN1, MED13, MED27, MED28, MEF2C, MEST, METAP1, METAP2,
METTL13, METTL17, METTL5, MFAP1, MFNG, MFSD1, MGAT3, MGRN1, MGST3, MICA, MICU2, MID1, MID1IP1, MIF, MISP, MKI67, MLF1, MLX, MMADHC, MMP8, MOB1A, MOB3B, MOB4, MON2, MORF4L1,
MPC1, MPC2, MPP3, MPZL1, MRFAP1L1, MRLC2, MRM2, MRPL13, MRPL17, MRPL19, MRPL2, MRPL23, MRPL24, MRPL3, MRPL39, MRPL48, MRPL58, MRPS11, MRPS16, MRPS18B, MRPS22, MRPS27, MRPS33, MRPS35, MRTO4,
MSRA, MSX2, MTDH, MTF2, MTFR1, MTIF2, MTUS1, MVK, MYBBP1A, MYC, MYCBP2, MYD88, MYG1, MYL6, MYO3B, MZT2A, MZT2B, N4BP1, N4BP2L1, NAA35, NAA50, NAA60, NAAA, NACA, NACA4P,
NAE1, NAMPT, NAP1L1, NAP1L4, NASP, NAT9, NAV3, NAXD, NBN, NBPF10, NBPF14, NCAPG2, NCBP2, NCKIPSD, NCOA4, NDRG2, NDUFA10, NDUFA2, NDUFA5, NDUFA6, NDUFA9, NDUFAB1, NDUFAF1, NDUFB1, NDUFB4,
NDUFB6, NDUFB7, NDUFB8, NDUFS3, NDUFS4, NDUFV1, NDUFV2, NEK2, NELFCD, NENF, NFATC1, NFATC2IP, NFYA, NGDN, NIF3L1, NIP7, NIPSNAP1, NIPSNAP2, NIT2, NKIRAS2, NKTR, NLE1, NLRX1, NOL7, NOLC1,
NONO, NOP16, NOP53, NOP56, NOTCH2, NPAT, NPIPA1, NPLOC4, NPM1, NPM1P12, NPM1P22, NPM3, NPRL2, NR3C1, NR4A2, NRDC, NRP2, NSA2, NSF, NSMCE4A, NSUN3, NSUN5, NSUN5P2, NT5C, NT5C2,
NT5DC1, NUCKS1, NUDCD3, NUDT1, NUDT17, NUDT3, NUFIP1, NUMA1, NUP107, NUP133, NUP210, NUP214, NUP54, NUP93, NUP98, NUSAP1, NXF1, NXT1, OAZ1, OAZ2, ODC1, OGA, OGFR, OGT, OR7E38P,
ORC3, ORC6, OS9, OSBPL8, OSTM1, OTUB1, OXA1L, OXSM, PA2G4, PAIP1, PAK2, PALLD, PAM, PAPPA2, PARK7, PARL, PARN, PAX8, PAXBP1, PBX2, PCCA, PCGF2, PCLAF, PCM1, PCMT1,
PCMTD2, PCNA, PCNP, PCSK7, PCTP, PDCD11, PDCD2, PDCD6, PDCD6IP, PDE3A, PDE4B, PDE4C, PDE6D, PDIA5, PDLIM1, PDS5A, PDSS1, PDZD8, PEDS1-UBE2V1, PEG10, PER1, PER2, PES1, PEX16, PEX2,
PEX3, PEX7, PFDN2, PFDN5, PFKL, PFKM, PFN2, PGAM1, PGAP2, PGD, PGM1, PGM3, PHACTR1, PHB1, PHB2, PHF11, PHIP, PHLDA1, PHYH, PI4KB, PIEZO1, PIGB, PIGL, PIGT, PIH1D1,
PIMREG, PIP4K2C, PIP5K1A, PITPNA, PITPNB, PKP4, PLAA, PLAGL1, PLAUR, PLEKHG3, PLK2, PLSCR3, PMM2, PMPCA, PMPCB, PMS2, PMS2P1, PMVK, PNO1, PNP, PNPLA2, PNRC1, PNRC2, POLD3, POLE2,
POLR1C, POLR1D, POLR1G, POLR2B, POLR2G, POLR2H, POLR2J, POLR2K, POLR3K, POLRMT, POM121, POMP, PON2, PON3, POP4, POP5, PPA1, PPA2, PPIP5K1, PPIP5K2, PPME1, PPP1CC, PPP1R2, PPP1R8, PPP2R1B,
PPP2R3A, PPP2R5D, PPP3CA, PPP3R1, PPT1, PPT2, PQBP1, PRAMEF11, PRDM11, PRDX4, PRDX6, PRKACA, PRKACB, PRKAG1, PRKAR2A, PRKDC, PRKRA, PRMT1, PRMT2IP, PRMT3, PRMT5, PROCR, PROM1, PRPF31, PRPF40A,
PRPF8, PRPS1, PRPS2, PRPSAP1, PRR5, PRRC2C, PRSS50, PSG4, PSMA1, PSMA2, PSMA5, PSMA6, PSMB1, PSMB3, PSMB5, PSMB6, PSMB7, PSMC1, PSMC2, PSMC3, PSMC5, PSMD11, PSMD14, PSMD4, PSMD6,
PSMD8, PSME1, PSME3, PSME4, PTBP1, PTDSS1, PTGES3L-AARSD1, PTK7, PTMA, PTP4A1, PTP4A3, PTPN1, PTPN4, PTPN9, PTPRE, PTPRF, PTPRK, PTRH2, PTTG1, PTTG3P, PUF60, PUM1, PUM2, PUS7, PVR,
PWP1, QARS, QDPR, R3HCC1, R3HDM4, RAB11A, RAB11B, RAB1A, RAB1B, RAB22A, RAB25, RAB2A, RAB31, RAB3GAP2, RAB3IL1, RAB5A, RAB5C, RAB7A, RABAC1, RACGAP1, RACK1, RAD23B, RAD51AP1, RAD51C, RAE1,
RALGDS, RAN, RANBP2, RASIP1, RASSF7, RBFOX2, RBM23, RBM3, RBM39, RBM8A, RBMY1J, RBPJ, RBX1, RC3H2, RCE1, RCHY1, REEP5, RER1, RERE, RETREG2, RFC2, RFC5, RFK, RFX5, RGS10,
RHBDD3, RHOD, RIOK2, RIOK3, RIOX2, RIPK2, RMDN3, RNF114, RNF115, RNF122, RNF139, RNF4, RNH1, RNMT, RNPS1, RNU7-65P, RO60, ROCK1, RP11-298P3.3, RPF1, RPL10, RPL10A, RPL11, RPL12, RPL13,
RPL13A, RPL13AP5, RPL14, RPL14P1, RPL15, RPL17, RPL18, RPL18AP3, RPL19, RPL21P16, RPL22, RPL22L1, RPL23, RPL23A, RPL24, RPL26, RPL26L1, RPL28, RPL29, RPL3, RPL30, RPL31, RPL32, RPL34, RPL35,
RPL35A, RPL36, RPL36A, RPL36AL, RPL37, RPL38, RPL4, RPL41, RPL5, RPL6, RPL7A, RPL7AP12, RPL8, RPL9, RPLP0, RPLP0-LIKE, RPLP1, RPLP2, RPN2, RPP30, RPRM, RPS10, RPS11, RPS12, RPS13,
RPS14, RPS15, RPS15A, RPS16, RPS17, RPS19, RPS20, RPS21, RPS23, RPS24, RPS26, RPS27, RPS29, RPS3, RPS3A, RPS4X, RPS5, RPS6, RPS6KA4, RPS6KC1, RPS7, RPS7P11, RPS9, RPSAP20, RRM1,
RRM2, RRP1B, RRP8, RSL1D1, RSL24D1, RTEL1, RTF2, RTN3, RTRAF, RUVBL1, RUVBL2, RXYLT1, RYBP, S100A13, S100A14, SAFB, SAMM50, SAP18, SAR1A, SAT1, SATL1, SCAF11, SCAF8, SCAMP1, SCFD1,
SCG2, SCML1, SCP2, SDC1, SDC4, SDHA, SDHB, SDHC, SEC11A, SEC23B, SEC61B, SELENOT, SELENOW, SELPLG, SEM1, SENP6, SEPHS1, SEPHS2, SEPTIN11, SEPTIN2, SEPTIN7, SEPTIN9, SERBP1, SERP1, SERPINB1,
SERPINB5, SET, SF1, SF3A1, SF3A3, SF3B1, SF3B2, SF3B4, SF3B5, SFI1, SFN, SFPQ, SFSWAP, SFXN1, SGCD, SH3BGRL, SH3GLB1, SH3YL1, SHLD2, SHOC2, SIGLEC6, SIGMAR1, SIM2, SIRT6, SIRT7,
SIVA1, SKIC8, SKP1, SLC12A2, SLC25A13, SLC25A14, SLC25A15, SLC25A16, SLC25A23, SLC25A3, SLC25A32, SLC25A36, SLC25A38, SLC25A44, SLC25A46, SLC25A6, SLC27A2, SLC27A5, SLC2A1, SLC30A9, SLC35E1, SLC36A2, SLC37A4, SLC38A2, SLC39A6,
SLC39A8, SLC44A5, SLC52A3, SLC67A1, SLC71A2, SLC7A1, SLIRP, SLX1A, SMARCA4, SMARCC1, SMARCD3, SMARCE1, SMC1A, SMC3, SMURF1, SMYD2, SNAP25, SNAPC3, SNAPC4, SNHG32, SNORA64, SNORD124, SNRNP27, SNRNP70, SNRPA,
SNRPA1, SNRPB, SNRPB2, SNRPC, SNRPD1, SNRPD2, SNRPD3, SNRPE, SNRPF, SNW1, SNX2, SNX3, SON, SORD, SOX15, SP110, SPAG7, SPCS2, SPG7, SPPL2B, SPRR1A, SQOR, SREK1, SRI, SRP54,
SRPRB, SRRM2, SRRT, SRSF1, SRSF10, SRSF11, SRSF2, SRSF3, SRSF5, SRSF7, SRSF8, SSBP1, SSR2, SSX2IP, ST13, STAC, STAT1, STEAP3, STIM1, STIP1, STK16, STN1, STOML2, STRA13, STRADA,
STX12, STX2, STX4, STX6, SUB1, SUCLG2, SULT1A1, SULT4A1, SUMO3, SUMO4, SUN1, SUPT16H, SYNCRIP, SYNRG, SYT1, TACO1, TAF10, TAF1D, TALDO1, TANK, TASOR2, TASP1, TATDN2, TBC1D29P, TBC1D30,
TBC1D4, TBC1D9B, TBCA, TBXA2R, TCERG1, TCF20, TCF3, TCF7L2, TCFL5, TCL1A, TCL6, TCP1, TCTN2, TDG, TEAD3, TENM4, TENT4A, TES, TEX10, TEX2, TEX30, TFAP4, TFB1M, TFB2M, TFDP1,
TFDP2, TFG, TFPI, TGFBRAP1, THAP4, THAP9-AS1, THG1L, THUMPD2, TIA1, TIMM10, TIMM10B, TIMM17B, TIMM8B, TIPARP, TLE3, TLR5, TM2D1, TMBIM1, TMCC1, TMED3, TMEM109, TMEM11, TMEM134, TMEM14B, TMEM165,
TMEM168, TMEM177, TMEM43, TMEM50A, TMEM70, TMEM80, TMEM87A, TMEM97, TMPO, TNFRSF21, TOB1, TOM1L1, TOMM20, TOMM34, TOMM6, TOMM70, TP53, TP53BP2, TP53I3, TPBG, TPD52, TPD52L1, TPGS2, TPI1, TPP1,
TPR, TPRKB, TPSG1, TPT1, TPX2, TRAF3, TRAF4, TRAK1, TRAM1, TRAPPC2L, TRAPPC4, TRD, TRIAP1, TRIB2, TRIM13, TRIM21, TRIM22, TRIM28, TRIM34, TRIM37, TRIM5, TRIM68, TRIP11, TRIP4, TRIP6,
TRMT11, TRMT5, TROAP, TSLIG3A, TSNAX, TSPAN3, TSPAN6, TSPO, TSR1, TSSC4, TTC1, TTC19, TTC27, TTC38, TTK, TUB, TUBA1B, TUBA1C, TUBA4A, TUBB, TUBB3, TUBB4B, TUBB6, TUBGCP4, TUFM,
TUFT1, TUG1, TUSC2, TUT4, TVP23B, TWNK, TXNDC9, TXNRD3, TYMP, TYMS, TYW1, TYW2, U2AF1, UAP1L1, UBA5, UBA52, UBA7, UBAP2L, UBB, UBC, UBE2D2, UBE2D3, UBE2D4, UBE2E3, UBE2G2,
UBE2H, UBE2L3, UBE2M, UBE2NL, UBE2Z, UBE3B, UBE4A, UBL3, UBR4, UBR5, UCHL3, UCK2, UFC1, UFD1, UNC119B, UQCC1, UQCR10, UQCRB, UQCRC1, UQCRC2, UQCRFS1, UQCRH, UQCRQ, URI1, UROS,
USP14, USP25, USP3, USP34, USP45, USP9X, USPL1, UTP18, UTP3, UTP6, VAMP3, VARS1, VASP, VCY1B, VDAC2, VIPR1, VKORC1, VOPP1, VPS33B, VPS35, VRK1, WASHC2A, WDR1, WDR12, WDR3,
WDR37, WDR43, WDR45B, WDR46, WDR74, WHR1, WIPI2, WLS, WNK1, WNT16, WTAP, WWC2, XKR8, XPC, XPNPEP1, XPO1, XPO6, XRCC5, XRCC6, YAF2, YBX2, YIPF5, YLPM1, YME1L1, YRDC,
YTHDC2, YWHAZ, YY1AP1, ZBTB20, ZBTB40, ZBTB5, ZC3H11A, ZC3H3, ZCCHC14, ZDHHC6, ZDHHC7, ZFAND1, ZFAND3, ZFC3H1, ZFP36L1, ZMAT5, ZMYM4, ZNF16, ZNF195, ZNF200, ZNF207, ZNF219, ZNF226, ZNF24, ZNF277,
ZNF292, ZNF468, ZNF587B, ZNF629, ZNF638, ZNF672, ZNF7, ZNF721, ZNHIT3, ZXDC, ZZEF1
